Gene set: CPC001 HA1E 6H-r(-)-n-allylnorapomorphine-10.0
Species: Homo sapiens
Database: Enrichr library LINCS L1000 Chem Pert
Set type: genes differentially expressed after treatment with a drug or compound
Resource: https://clue.io/

Up-regulated or higher (58):
GADD45B, APBA1, PAX8, PODNL1, KRT4, ANKMY1, KHDRBS3, BMP10, H2BC8, CD4, ITGB3, KIDINS220, EPOR, C5, SEC63, ARIH1, RPS6KB1, IFT122, ERG, SPINK2, TANK, KAZN, BTD, ECD, ARHGDIA,
ATF5, PGAM1, EPS15, CENPQ, CCND1, CYP51A1, PNLIPRP1, MBNL2, IL6ST, PRY, KAT7, ARHGAP12, ZNF335, ACBD3, ERAL1, GRN, CEP76, KIF22, AAGAB, ZNF33B, PDK3, DMWD, FGFR3, DICER1, HADHA,
APOOL, CLEC4M, SLC14A2, PTK2B, HAVCR1, JAG1, GHR, EHD2

Down-regulated or lower (17):
- ABCA5 (ATP binding cassette subfamily A member 5)
- ADRA2A (adrenoceptor alpha 2A)
- ADRB3 (adrenoceptor beta 3)
- ART1 (ADP-ribosyltransferase 1)
- ATF4 (activating transcription factor 4)
- ATXN1 (ataxin 1)
- BLMH (bleomycin hydrolase)
- CCL5 (C-C motif chemokine ligand 5)
- CCNH (cyclin H)
- CRHR1 (corticotropin releasing hormone receptor 1)
- DAXX (death domain associated protein)
- DUSP10 (dual specificity phosphatase 10)
- EHMT1 (euchromatic histone lysine methyltransferase 1)
- OR10J1 (olfactory receptor family 10 subfamily J member 1)
- PKLR (pyruvate kinase L/R)
- PLEKHH3 (pleckstrin homology, MyTH4 and FERM domain containing H3)
- XBP1 (X-box binding protein 1)
